CHAC1
Homo sapiens, CM4AI KOLF21J CRISPRi Gene Perturbation Atlas, Harmonizome

Up-regulated genes (247):
APOH, PPP1R3A, NEU4, MPLKIP, KCNJ15, PTCHD1, TMPRSS3, APOBEC1, DPM1, PEAR1, DMRT3, FGF10, IL5RA, BTC, SCGN, PRR23A, HGD, CFAP157, PPP2R2C, PATE2, C10orf67, ERVV-2, NXPH3, SLC51B, TMC5,
HPS4, NCMAP, THADA, LEKR1, EDN1, CALR3, LINC02798, SLC47A2, COP1, BHLHE41, CCL27, CX3CL1, OR14A16, GPX7, DEF8, SOX18, NCAM2, DBN1, CCN5, SERF1A, SERTM2, IMMT, SNX24, NKPD1, SRF,
ASB10, NAIF1, RAMACL, FXYD3, APOBEC3H, CKM, MAMLD1, MPZL1, CCN6, POU2F3, TSPAN6, MAP1LC3C, RIIAD1, PIWIL4, LYL1, PDZD9, RBCK1, TRDMT1, RNF39, GRIP2, SP9, GATA6, CHGB, PTGER1, CRYBB2,
KCNA7, HIGD1B, TTC9B, IL19, FBH1, SDHD, SLC6A12, SMIM20, CACNG3, TCIRG1, GPR37L1, EPX, OR14A2, PARP9, ABHD13, LOC124902436, CD244, CAPS, HDAC6, PLEKHO1, CYP26C1, PNLDC1, COL11A2, S100A4, ZSWIM2,
KRTAP5-5, PASD1, MICOS10-NBL1, FGFBP1, ACSM5, SNRPB, TAS2R19, UHRF1, TPPP2, CLXN, KLHL32, CUL4B, COQ8B, CCP110, ACTL8, PPIP5K1, TTR, AMIGO1, MFAP4, LITAFD, ANAPC16, AOC2, LIF, GRIA2, C1orf74,
PEBP4, ANKRD40CL, FAM3D, SLC31A1, STEAP4, CEBPG, SLC38A10, SLC22A24, CATSPERH, DRC5, DHTKD1, OR51G2, ZC4H2, SMPX, OSBP2, OVOL1, TRIM77, FMO2, RNF122, FABP1, TAGAP, AXDND1, FCER1G, FOSB, HHEX,
TUBA4B, SNRPF, EFNB2, SST, HSD17B1, RGS22, MORC1, RGS11, ZNF597, ASMTL, TLR6, MYPN, SLC25A28, MATCAP1, CCT7, PHOSPHO1, RGPD4, TCAP, TRIM39, TRPV6, IRGM, PSMA8, GABRR2, ARHGAP40, ZNF17,
GMFG, LMX1B, PRSS38, C3orf80, CXorf65, GNA15, SCART1, SPACA1, CIMIP2B, ZNF536, CIMAP1D, SIVA1, F7, UPK3B, FBXO40, H3-7, PZP, ZNF837, SCN1A, SMCO1, SCAI, BTNL9, MUC3A, ALDOB, EBLN1,
BHLHA15, C3orf70, OSGIN1, G6PC2, TNS4, ITGA9, THSD8, YIF1B, CDKL3, WDR88, PRSS53, SPATA31A6, SCGB1A1, SIRPB1, SPEF2, FAM181B, PAX4, GOLGA8M, JADE3, LIMS1, OTUD6A, ATP13A4, PPP1CB, SMIM45, ARL2BP,
OR2L2, MRGBP, HHIPL2, GAB2, ZNF816, SLC5A1, PLET1, NUTM2A, DNPEP, SSX2IP, CAMK2A, ZPLD1, NCR3LG1, CCDC24, S100B, SLC39A4, DNAJC5B, SPMIP10, ATP6V1E2, FAM161B, LPA, TACSTD2
